Organism: Homo sapiens
Source: Enrichr library FANTOM6 lncRNA KD DEGs
Set type: genes differentially expressed after knockdown, knockout, mutation or overexpression of the named gene
Resource: https://fantom.gsc.riken.jp/6/

Down-regulated or lower (47):
ACKR4 AKR1B1 AKR1C1 ANGPT1 ANKRD10 ARMC9 ATG7 CAPN15 CCDC102B CCN3 CCN4 CEP41 DCAF7 EHBP1 EREG FAM167B FARP1 GALNT10 GPN2 IGFBP5 LOXL4 LRRC28 LUM MAN2C1 MED27
MPC1 NOTCH1 PDGFRB PLXNA1 PLXNC1 PSG1 PXN-AS1 RETSAT RPTOR RXRA SAMD4A SEPTIN11 SLC2A1 SLC6A9 SOCS2-AS1 TANGO2 TENT5C TNFRSF11B TNKS TPP2 UBASH3B ZFYVE28

Set: CATG00000108369.1-ASO_C014559_06-DEGs
